Gene list: BRD-K01436366_XMD-1150_SKBR3_3_h_3.33_um
Species: Homo sapiens
Database: Harmonizome dataset LINCS L1000 CMAP Signatures of Differentially Expressed Genes for Small Molecules
Set type: small molecule perturbation
Association: gene-small molecule associations by differential expression of gene following small molecule perturbation
Measurement: gene expression by L1000 assay

Increased expression (43):
- 1060P11.3
- A2M (alpha-2-macroglobulin)
- ADAMDEC1 (ADAM like decysin 1)
- ALDOC (aldolase, fructose-bisphosphate C)
- BBOX1 (gamma-butyrobetaine hydroxylase 1)
- C3 (complement C3)
- CDKN1C (cyclin dependent kinase inhibitor 1C)
- CHI3L1 (chitinase 3 like 1)
- CHN1 (chimerin 1)
- CIRBP (cold inducible RNA binding protein)
- DNAJB1 (DnaJ heat shock protein family (Hsp40) member B1)
- EGR1 (early growth response 1)
- FABP1 (fatty acid binding protein 1)
- FOS (Fos proto-oncogene, AP-1 transcription factor subunit)
- FOSB (FosB proto-oncogene, AP-1 transcription factor subunit)
- H1-2 (H1.2 linker histone, cluster member)
- H2AC6 (H2A clustered histone 6)
- H2BC12 (H2B clustered histone 12)
- H2BC12L (H2B clustered histone 12 like)
- H2BC5 (H2B clustered histone 5)
- H2BC6 (H2B clustered histone 6)
- H2BC7 (H2B clustered histone 7)
- H3C10 (H3 clustered histone 10)
- HLA-DQA1 (major histocompatibility complex, class II, DQ alpha 1)
- HPGD (15-hydroxyprostaglandin dehydrogenase)
- HSPA1A (heat shock protein family A (Hsp70) member 1A)
- HSPA6 (heat shock protein family A (Hsp70) member 6)
- IER5 (immediate early response 5)
- MSLN (mesothelin)
- PTGDS (prostaglandin D2 synthase)
- PTP4A1 (protein tyrosine phosphatase 4A1)
- RGS2 (regulator of G protein signaling 2)
- RND3 (Rho family GTPase 3)
- SAT1 (spermidine/spermine N1-acetyltransferase 1)
- SERPINA3 (serpin family A member 3)
- SIK1 (salt inducible kinase 1)
- SLPI (secretory leukocyte peptidase inhibitor)
- SNAP25 (synaptosome associated protein 25)
- TFRC (transferrin receptor)
- TIPARP (TCDD inducible poly(ADP-ribose) polymerase)
- TLCD3A (TLC domain containing 3A)
- TST (thiosulfate sulfurtransferase)
- TUBB2A (tubulin beta 2A class IIa)

Decreased expression (60):
RASIP1, TM4SF1, MYC, CCL2, SORL1, ID4, CBR3, ERG, LRRC32, ISLR, IGHM, MN1, S100A12, XBP1, TFF3, BHLHE41, KRT14, BGN, SMAD3, PRKCH, RGS5, PENK, SPOCK1, LPAR6, TACSTD2,
NKX3-1, IGHD, JADE2, MME, TSKU, C2CD2, COL5A1, MAFB, HES1, CA12, COL14A1, INHBA, LAMB3, AKAP7, PLCB1, NPY1R, SYNGR3, S100A2, COMP, IGKC, THBD, JCHAIN, DHRS7, IGKV1-5, KLHL9,
FRZB, STC2, GULP1, SORBS2, FLNB, ITGBL1, MLPH, ADIRF, IGL, SLC7A11
